# Tracking Dcas9-Methyltransferase Footprints GSE87757 2

Organism: Homo sapiens
Source: Enrichr library RNAseq Automatic GEO Signatures Human
Set type: genes differentially expressed between conditions of a GEO RNA-seq study

Up-regulated or higher (250):
NFKBIL1, EGR1, FAM53C, MTRNR2L6, CHD2, CARS1, CDKN2AIP, TFE3, SMG1P2, HSPB8, BHLHE40, SERTAD1, YPEL5, EIF5, ZBTB7B, HSF2, CLK1, PHF21A, ATXN2L, RNF25, PCBP4, ZNF134, MDM2, ARVCF, CREB5,
BRPF1, SMG1P5, PPM1D, BAG3, STX3, TLK2, FAS, CDKN1A, ODR4, NDRG1, INKA2, HMOX1, RIOK3, PLK3, ZNF14, AEN, PLK2, HERPUD1, PAX3, CENPL, SLC3A2, ZNF35, BRD2, ZSWIM8, DNAH17,
IFRD1, EPC1, PVR, FOSL2, SLC12A4, MAFF, PHLDA3, ZNF776, POLR3C, MAFG, ELF4, RNF11, GADD45A, KDM5B, TRAF4, FAM219A, LMNA, ZNF267, PIP5K1A, RRN3P1, ZNF773, DDIT4, EMP3, DYNLT2, EFL1,
DHRS7, DUSP16, ZNF184, YPEL3, SESN2, IER2, GDF15, TOX4, ZNF304, ZNF473, BRSK1, OTUD7B, POMZP3, AKIRIN2, TNFRSF10D, INHBE, ARHGEF2, ZNF256, FLNC, TRIM11, OVGP1, DHRS2, RSRC2, OPTN, ZNF764,
FLCN, GABARAPL1, DDIT3, NECTIN4, ZKSCAN8, ZNF84, TIMM23B, TRIB3, DDB2, PNP, TXNIP, AC125232.1, AKAP17A, KDM6B, ZNF200, GEM, ACTN2, ZNF274, EEF1A2, INPP5D, PEA15, ZNF79, PMAIP1, CIDECP1, KIAA0408,
PPP2R5B, MAP7D1, YY1AP1, NAB2, SACK1G, BTG3, HBEGF, CPEB4, CCNB1IP1, DUSP8, PPP1R15A, GOT1, MTRF1L, RASSF1, ATF3, SLC35G2, LARP6, CREBRF, ERF, ZCCHC12, ATOSA, BTG2, MRPS31P5, ZNF585A, MCL1,
ZNF211, AMOTL2, NUMBL, CHAC1, ZNF189, NAIF1, DAXX, PRR14, BEST1, CYLD, ZBTB21, ZNF550, XBP1, FBXW7, FOSB, RIT1, DUSP1, NUPR1, MXD1, DNAJB5, POFUT2, TP53INP1, PGF, POLH, EPHA2,
JMJD1C, TAB2, H1-0, LIF, SAT1, CEBPG, WAC, CNOT4, CDKN2B, INTS6, TNFRSF12A, ARMCX3, TUFT1, SLU7, AKAP8L, EXO1, MOAP1, ZFYVE1, AFF4, RIPK2, CNTROB, ITGA5, PDP1, MAP3K9, KDM6A,
SNHG32, PIDD1, BRF2, TSPYL2, FOS, ACHE, CCNL1, KRT8, CCT6A3P, TOGARAM1, ABHD4, PSMC3IP, PER1, ZFAND2A, DNMT3A, CTH, STC2, ALAS1, BTN2A1, DUSP14, GADD45B, TNFRSF10B, NR4A1, FBRS, ZNF408,
LIN37, MTCL3, RIPK4, UPP1, ADNP2, PHF1, SLC25A25, ZNF317, CSRNP1, ZNF768, SPHK1, ARID4B, NEU1, JUN, ZMAT3, MEF2D, E2F2, ZNF654, SOCS2, KLF6, SDE2, CDC25A, TSPYL4, CCT6A2P, BTN2A2

Down-regulated or lower (249):
ACAT1, ACLY, ACTB, ACTG1, ADI1, AIFM1, AIMP2, AKR1B1, AKR7A2, AL589743.1, ALDH7A1, ALG6, AMMECR1, AMOT, ANAPC5, ANXA6, APLP2, APRT, ATP5MC1, ATP6V0E2, ATPAF1, BCOR, C1GALT1C1, C1QBP, C2CD5,
CALM3, CD320, CD99, CDH2, CDK5, CDON, CENPF, CENPI, CETN2, CFAP44, CH17-64J14.4, CHMP3, CLN6, CMTM6, CNTNAP2, COL4A2, COL4A5, COMMD4, COMMD9, CPNE3, CPS1, CPVL, CREG1, CS, CSTB,
CTCF, CTSA, DAG1, DDT, DENND11, DEPDC1B, DHCR24, DHFR, DLD, DPY19L1, DPYSL5, DUXAP9, ECHS1, ECI2, EEF1A1, EIF4EBP2, EMC10, ENSA, EPHA7, ETFDH, FAM117B, FAM217B, FECH, FGFR2, FKBP1A,
FKBP3, FOXRED2, G3BP1, GATB, GCSH, GLMP, GM2A, GNG10, GNS, GOLIM4, GPC3, GPI, GRN, GSTK1, GTF2H2C_2, H2AZ1, H2AZ2, H3-3A, HDAC1, HIBCH, HMGA1, HMGA2, HMGB1, HMGB3, HMGN2,
HMGN3, HMGN5, HNRNPA1, HNRNPA2B1, HNRNPA3, HNRNPD, HNRNPM, HSD17B4, HSPA8, HSPD1, HSPE1, HTATSF1, IARS2, ID3, IGFBP2, IGFBP5, IRS4, IVD, JPT2, LAP3, LDHB, LIG1, LIPA, LMBR1, LMNB1,
LPCAT1, LRP2, LSM4, MAF, MAGT1, MARCKSL1, MBTPS1, MCCC2, MID1, MRPS27, MT-ATP6, MT-ATP8, MT-CO3, MT-CYB, MT-ND2, MT-ND3, MT-ND4, MT-ND5, MTARC1, MTATP6P1, MTHFD1, MTND2P28, MYH10, NAP1L1, NASP,
NBN, NCOA5, NDC1, NDUFB2, NHP2, NIN, NONO, NOP14, NR2F1, NRXN3, NT5DC1, NUCKS1, NUP210, NUTF2, OAF, OMA1, PAGR1, PAICS, PARP1, PBRM1, PCBD1, PCDH7, PCLAF, PCYOX1, PDCD4,
PDE3B, PDIA4, PDIA6, PEBP1, PEPD, PHGDH, PIR, PLS3, PODXL2, POGLUT3, POLR2L, POLR3H, PPA2, PPIA, PPP1CA, PPT1, PRDX1, PRDX2, PRDX3, PRDX4, PRKAR2B, PRKDC, PTGES3, RBBP7, RBM3,
RCC1, RRM2, RUVBL1, SAMHD1, SEPTIN11, SFXN2, SKIC8, SKP2, SLC25A13, SLC25A23, SLC38A10, SLC44A1, SLIT2, SMAD6, SMOC1, SNRPD3, SOD1, SRP9, SRSF9, STARD7, STMN3, STMP1, SUMF2, SYNJ2BP, TALDO1,
TARBP1, TBC1D4, TBL1X, TECR, THNSL1, TIMELESS, TMSB10, TPGS2, TPM1, TRUB2, TSPAN3, TTC3, TTLL12, TUBB, TXNRD1, UCHL1, UROS, USP5, VDAC3, WDR77, WNT5A, XTBD1, YWHAQ, ZIC2

Study: GSE87757
